Set: CPC008 A375 6H-ncgc00167107-01-10.0
Species: Homo sapiens
Database: Enrichr library LINCS L1000 Chem Pert
Set type: genes differentially expressed after treatment with a drug or compound
Resource: https://clue.io/

Up-regulated or higher (29):
ARHGDIA PUS7L BTF3P11 RPL18 EP300 CASKIN2 CBLB ERAP1 SIKE1 AFF1 LAMB4 SSTR3 RGS5 ANKRD12 HADHA CD81 RREB1 CMAS CEP76 PLXNA1 CLN3 SPINK2 EDA2R ATP2B1 TGFBR2
GRN DNAH17 ASMT PPP1R14B

Down-regulated or lower (11):
ADCY2, ARL3, ATG3, ATP6V0E1, BABAM2, CACNB1, CAPNS1, CAPRIN1, FAM149B1, PTPN1, ZSCAN2
